Organism: Homo sapiens
Source: Enrichr library LINCS L1000 Chem Pert
Set type: genes differentially expressed after treatment with a drug or compound
Resource: https://clue.io/

Up-regulated or higher (53):
ALDH18A1, ANK1, AOX1, AP3S2, APBB2, APOE, ATN1, ATXN2L, BAP1, C5, CACNA1D, CARD8, CCDC144A, CCNA2, CFH, COCH, COL1A1, COPS7B, COPS8, CRH, CRISP1, CRY2, CYP2E1, DDR1, DHRS12,
DHX38, DLGAP1, DR1, DST, EDNRA, FERMT2, GHR, GOLGA1, GRN, GYPA, HAUS7, HNRNPA3, HSPH1, JUN, LDLRAP1, MELK, NAXD, PEG3, PLS1, POU3F2, PRPF18, PTMA, PTPRC, SLC25A4, TCP10L3,
TEAD3, WASHC3, WWC2

Down-regulated or lower (60):
CD81, ABHD4, ELK4, OPLAH, ADRB2, ANKRD12, HLF, OR10J1, CCDC33, BABAM2, IFNA2, USP14, LIPA, HLTF, LRP10, B3GALT1, ALDOC, EPHA3, NOC2L, TSPAN3, ARID4B, ZNHIT3, CD4, SMNDC1, CACNA1I,
ALX3, IQSEC3, FGFR2, KCND3, SATB1, IDH2, NUSAP1, NOSIP, DYRK1B, CCHCR1, IL16, CCDC40, DMAC2L, ALOX5AP, IFNGR1, DSP, CFLAR, ARHGAP25, CHD3, ST8SIA2, CD244, ERAP1, CLN3, CETN3, TUBB6,
HEMK1, CMKLR1, CRYZ, LINC01565, ARID5B, AGK, CD3G, GPR161, EP300, METTL4

Gene set: CPC008 MCF7 6H-geldanamycin-10.0
